Organism: Homo sapiens
Source: KEA3, L1000FWD kinase drug targets library
Content: genes that change under drugs that target the kinase (L1000)

Genes (489):
ABCF3 ABCG1 ACAA1 ACAD8 ACBD3 ADA ADA2 ADD3 ADGRG6 ADGRL2 ADH1B AGAP1 AGPAT5 AHCYL1 AKAP13 AKR1B1 AKR1C1 AKR1C2 AKR1C3 ALCAM ALDH2 ALDH3A2 ALDOB ALOX5 ALOX5AP
ANPEP APLP2 APOC1 ARAP2 ARHGAP29 ARID4B ARPC1B ASNS ASPN ASRGL1 ASTN2 ATAD2 ATF1 ATF3 ATP1B3 AUTS2 AXIN1 BAALC BCAT1 BCL10 BIRC3 BLNK BMP2 BTG1 BZW2
C1QB CALB1 CAMP CAPN6 CAV2 CBR1 CBS CCL19 CCL5 CCN1 CCNB2 CD14 CD200 CD24 CD47 CD9 CD99 CDK17 CEACAM6 CELSR1 CEMIP CENPE CGRRF1 CHAC1 CHD1
CHD9 CHI3L1 CHST15 CILP CKB CLCA2 CLEC2B CLK4 CLTB CNDP2 CNOT4 COL10A1 COL15A1 COL1A2 COL4A3 COL5A1 COL5A2 COL6A1 COX5A CPB1 CREG1 CRY1 CSGALNACT2 CSK CSTA
CTDSPL2 CTSB CTSL CTSW CTSZ CXCL10 CXCL8 CXCL9 CYLD CYP39A1 CYP4B1 DACH1 DAPK3 DDIT3 DDX60 DEFB1 DLD DLK1 DNAJC12 DPT DPYSL2 DSC3 DSE DUSP14 EFNA1
EFNB2 EGR1 EHD3 EIF4A1 EIF4G1 EMP1 ENOPH1 ENPP2 ENPP4 EPN2 F3 F5 FABP5 FAM107A FAR2 FCGBP FCGR2A FCGR2C FEM1C FEZ1 FHL2 FKBP9 FLG FLNA FLNC
FOCAD FOLR1 FOSB FPR1 FSD1 FTH1 FXR1 GABPB1 GADD45A GADD45B GALNT7 GAS6 GAS7 GBP1 GCLM GEM GGNBP2 GNB5 GNG11 GOLGA4 GPATCH8 GPD1L GPRASP1 GPRC5A GPX1
GRN GSR GSTA4 GSTM3 GTF2H5 H1-2 H2AC6 H2BC5 HADHA HBB HDHD5 HIVEP2 HMG20B HOXB2 HOXC10 HOXC6 HSD17B4 HSPA8 IARS2 IDH1 IER2 IFI27 IFI30 IFI44 IFI44L
IFIH1 IFIT1 IFIT3 IFITM1 IGF2BP3 IGFBP7 IKBKE IL10RB IL2RG IL6ST ILF3 INA INTS6 IQGAP1 IRF1 ISG15 ISG20 ITGA6 ITGB2 JUN JUNB KAT6A KAZN KCNJ16 KCNJ2
KCTD12 KDM5B KDM6A KHDRBS1 KIF5C KLF6 KMO KNG1 KRAS KRT5 LAPTM4B LAPTM5 LARP1 LDLR LGALS3 LGALS8 LHFPL6 LIMA1 LPP LRPAP1 LSM7 LTA4H MAFF MAGEH1 MALL
MAN1C1 MAP2K3 MAP3K5 MAPT MARCHF7 MARCKSL1 MBNL1 MBNL2 ME1 MED13 METTL3 MFAP3L MFAP5 MGP MITF MLEC MMP7 MNDA MS4A4A MSLN MT1G MT1HL1 MT1X MT2A MTHFD2
MTSS1 MTUS1 MUC16 MYBPC1 MYH11 MYOF N4BP2L2 NAE1 NAMPT NBPF10 NCK1 NDRG2 NDRG3 NEBL NEDD9 NEFH NET1 NETO2 NFKB2 NFKBIA NFKBIB NFKBIE NIBAN1 NID1 NMU
NOX4 NPTX2 NRCAM NRIP1 OASL OPTN OSBPL8 PABPC4 PALLD PAPSS1 PCDH9 PCNA PDGFRA PDIA6 PDLIM5 PECAM1 PGD PHACTR2 PHIP PHLDA2 PIH1D1 PIK3C2A PITX1 PKIA PKN2
PLAGL1 PLAU PLBD1 PLD3 PLK1 PLN PLOD2 PLPP3 PLS3 PLTP PMAIP1 PNISR POGLUT2 POLE2 POSTN PPDPF PPP1R12A PPP1R15A PPP1R16B PPP1R1A PPP2R2A PPP2R5E PRDX2 PRR7 PSMD10
PSPC1 PTBP2 PTN PTPRC PTPRN2 PTTG1 PUF60 PURA PVALB PXMP2 RAB13 RAB31 RALGDS RARRES1 RARRES2 RASGRP1 RBM25 RBM39 RBP1 RDH11 RELB RGS1 RHOB RIOK3 RIPK2
RLF RNASE1 RNASE6 RNASET2 RND1 RNF126 RNF6 ROBO1 RPA1 RPIA RPP25 RPP40 RPRD2 RPS6KA2 RRP8 RXYLT1 S100A12 S100A8 S100A9 SAMD4A SART3 SCARB1 SCARB2 SCD SCGB1D2
SCGB2A1 SCNN1A SEMA5A SEPTIN6 SERINC3 SERPINA3 SERPINB3 SERPINB4 SETD5 SFN SFRP1 SGK1 SH3BP5 SINHCAF SIRT1 SKIC8 SLC1A4 SLC35F2 SLC39A8 SLC4A4 SLPI SMCHD1 SNN SOBP SORL1
SPRY1 SPRY2 SRCAP SRGN SRSF11 STAG2 STARD7 STAT1 STC2 STEAP3 SULF1 TAF7 TAP1 TBC1D4 TCEAL9 TCERG1 TCF7L2 TCIRG1 TENT5A TESC TFF1 TFPI TFRC TLK2 TM4SF1
TMEM97 TMSB15A TNFAIP3 TNFRSF12A TNFSF4 TOP1 TPD52L1 TPST2 TRIOBP TRPS1 TSC22D2 TSC22D3 TSPAN5 TUFT1 TXNIP U2SURP UBE2E1 UBR7 UCP2 UNG UPF2 UPF3B UPP1 USO1 VOPP1
VSIG4 WAC WASHC4 WEE1 YTHDC1 YWHAB ZBTB16 ZBTB35 ZC3H11A ZEB2 ZMYM2 ZNF267 ZNF423 ZNF451

Set: BRAF CPC014 A549 24H:BRD-K67578145-001-01-4:10
